Gene list: TRPM5 knockdown 96h A375
Species: Homo sapiens
Database: Enrichr library L1000 Kinase and GPCR Perturbations
Set type: genes differentially expressed after knockdown, knockout, mutation or overexpression of the named gene
Resource: https://clue.io/

Up-regulated or higher (300):
SART3, ELAVL4, ZFPL1, OGDHL, ZNF287, KRT35, GPX5, HTR7P1, LRRTM2, ATP1A2, P2RY1, WHRN, CNOT4, SATB1, SPIN2A, ACSL6, CD1A, PTTG2, LAMC2, LONRF3, SEMA6C, GARNL3, TREH, FOXL2, IFNA14,
MAGOH2P, QSER1, KANSL1L, MYO9B, OR6A2, SOCS6, RPL39L, COA7, ABL1, KITLG, ALOX5, DENND5B, MAPK4, PIAS2, TCF20, H2AC15, LRRC37A4P, NES, SLC6A12, TPMT, FDX1, WWC1, CDH20, KCNH1, RBP4,
CNTNAP3B, SCN11A, ZNF221, MED6, AAK1, GABRB3, IMP3, BBS7, CEP152, AASS, ST3GAL2, CDH9, OR7A17, TAS2R14, DIAPH3, S1PR2, ITGB4, EIF3M, ANO2, H3-4, PPP2R2B, CMKLR2, TRDMT1, GFM1, SERPINB10,
BFSP2, CRHR1, FOXG1, SYNPO2L, INTS3, CKMT2, PLCH2, TRD, NPC1, TAF6, C2CD2, TRPM4, KCNC4, TOR4A, MGAT2, ZNF236, NSUN7, MLL4, H4C6, ZNF835, BIN2, RAB7A, ACR, ZGPAT, SYNE1,
RBKS, CYP24A1, GABRP, SIK2, NOC3L, RCHY1, ZNF556, POLR3F, COQ8A, FER, INPP5K, IGH, ACADS, C14ORF56, DLX2, PRKCG, ST3GAL6, CNKSR2, CCK, ZSCAN12, IFRD1, IL12B, IFNA16, LDHC, GPC5,
HEATR3, KIAA0087, NXF1, RBMS2, TRPV6, SV2C, IBTK, NR5A1, LRRC47, IGHA1, GNAO1, CSN1S1, DRICH1, JADE2, ZNF384, GLT8D2, ROBO4, PPARA, IRF5, NAV3, MYH11, TTF2, CPAP, KCNMB2, GUCY2F,
RORB, ATAD5, NDUFAF5, SP3P, COL9A2, OGA, SARDH, LOC100134713, TMEM231, OPRM1, VPS35, CASQ2, CEP104, A4GNT, PDE4DIP, MAP2K2, AQR, WDR44, PAH, DAGLA, STK3, SHC3, SPATA6L, FLI1, IL17A,
TMEM164, NCF1C, STS, ULK4, CTAGE1, SLC25A14, GTPBP1, MSRA, PDGFA, SERP1, SLC12A3, ZMYND10, IL3RA, SIX6, SAA3P, NR2C1, ZNF75D, TEX13A, PXN, MLLT3, HRH4, CCL16, SNAP25, PCNX2, BNIP2,
NUDT13, LINC01963, CHRND, TUBA1B, H3C12, GPX3, CHRNB4, APC, RAVER2, SSTR2, VSNL1, PRMT2IP, SLC1A6, URGCP, DNAAF2, GFOD2, PAPOLG, H2AX, NCKAP1L, PPARGC1A, KRTAP2-4, GAD2, FAM76A, NTRK3, GPR135,
SEMG1, ENTREP2, CTBS, KNL1, SRGN, IFT20, FAM204A, BMP7, NOS3, CHRM3, ACTA2, BTRC, DCTN1, PRELID3B, GPR137, GNG4, DLGAP1, PKNOX1, FSTL4, SMARCA2, GABRG2, KCNV1, PCDHA10, TRADD, OSBPL7,
EFNA2, ZNF778, ASF1A, CMKLR1, FRMPD4, PNN, PAX8, PDLIM1, FKTN, NPFF, ANKRD1, ABCC9, TRIM3, HDGF, VPS4B, KLF12, SOCS3, CD4, CDK2AP2, BAZ2A, BCAS1, BAG5, BMP8B, CLXN, SLC12A6,
KRTAP4-7, C22orf46P, SREK1IP1, CEBPA, ZNF148, ITGB1, PIGL, HMGN5, LCOR, LAMA2, PPP1R12B, INTS9, LAMB3, TRPM8, VEZT, CRISP2, KCNA4, CDC37L1, TSPAN1, SMPX, FBXW10B, DOK2, BMAL2, LOC729164, DLG3

Down-regulated or lower (300):
INSRR, PGPEP1, BRD7P3, FGF23, LIMS3, PPIB, S100A13, CDK10, EXOC7, TSPAN4, OR2H1, PHKA2, FADS1, MAS1, LOC100131298, PAK4, SLC25A6, TMEM121, PFN2, ELF1, HDHD5, CPN1, SLC30A5, BSDC1, HROB,
B3GNT4, CDON, CAT, SNRPN, ZNF335, PDE12, RABIF, CLEC1A, KAT8, TRBV10-2, PRDM16, NDUFA13, SNAPC4, ELAC2, SLC39A2, TIMM17A, STUB1, MANF, SNX7, R3HCC1, RSRC2, FN1, ST20, CMAHP, AMBN,
HMGN2, SNRNP27, KRT32, ADCK2, CD101, RGP1, TNP2, GINS2, LOC57399, LRRC23, KLHL22, NDUFB6, UCK2, SMG5, GRHPR, CHPF, UQCRB, PCSK7, POLR2C, WIZ, RPL12, ACTN3, PPP1R2, STX3, PNLIPRP1,
KLRA1P, TBC1D15, EYA3, RPS4X, MYH4, EIF2B1, KCNH2, YBX3, PPIA, PRDM11, PLIN2, ZNF586, PSMB2, RNF130, CCR4, TM4SF4, CFL1, DCTPP1, RBM12B-AS1, PAX3, SYNGR1, CLK3, KIAA0513, CAPN2, KLHL12,
VEZF1, LOC100507619, OR7A5, CASR, MTRF1L, DAPK2, ART1, IL3, LIM2, XPC, GDNF, TBX21, PLEKHM2, RHOD, HEYL, HIVEP2, CLPS, STX17, GPAA1, GOLGA1, ARHGDIG, UGGT1, CIITA, PCDHGA1, RNF17,
SOD3, DDX47, COQ6, SCNN1G, PRKAR2A, UPK2, OVGP1, CNTN1, IL22, RARG, POLG2, SEMA3C, CTSL, ZNF395, PART1, NENF, RBM15, PSMC5, DBF4B, RPS19, MTMR10, IL2, TAF6L, IKZF4, LOC100506935,
DRD4, NPTXR, CTDSPL, ZKSCAN3, TNNI3K, PMPCA, ASIP, GRB2, RPL7A, IHH, NDUFB8, VAC14, NME8, TSFM, NOL12, DKKL1, CANX, KPNA5, ZNF484, DENND6B, CCDC57, UBC, TCP10L3, ZNF79, CTDSP2,
CD44, PDE4C, SNTB2, ETV7, SIL1, TEP1, CHRNE, METTL22, FBXO42, OXT, BMP15, KRT3, SIN3B, ZNF544, CAND1, H3C6, LLPH, NSD1, HYI, ZNF195, TES, HFE, ZNF44, SMARCA5, DBH,
SGCA, USP25, KCNK7, MYOF, GABRR2, TK1, NDUFB1, SYNC, OR2J2, PRND, KSR1, CDH7, KMT2D, IL18BP, UCN, ARF3, ALOX12P2, KANK1, CHRNB2, RLBP1, POM121, CACNB1, MMP27, IL25, SSX5,
LONP1, GABPA, NIN, MRPS27, EPO, NOCT, BLTP1, PRAMEF10, CLTC, PRR13, LUZP4, MRPL46, ZBTB1, ISCA1, FBXL8, MAST4, ECEL1, CTRC, ATP6V1H, CAND2, UPK3A, LSM1, SLC4A5, ZSCAN32, ZNF428,
MTERF4, CRHR2, CSF3, IKZF3, HP1BP3, OSBP, DIABLO, MRPL49, TMEM53, GPR21, EFR3B, CTRB2, DGCR11, SMG7-AS1, GIT2, SNX17, LBX1, TRIM46, ATXN8OS, COQ10B, MSRB2, DUSP26, ABT1, PKMYT1, ZNF205-AS1,
BORCS8, CA14, GPR12, NPY6RP, IPO9, MGST3, SMG8, PCNA, AGTR2, CRABP2, EEF2KMT, ATG10, LOC441601, BSCL2, MTREX, PSMD2, TEX261, TMEM59, TAP1, KRTAP5-9, CEBPB, KLHDC4, HNRNPD, KDM3A, COX4I1
